Organism: Homo sapiens
Source: Enrichr library LINCS L1000 Chem Pert
Set type: genes differentially expressed after treatment with a drug or compound
Resource: https://clue.io/

Up-regulated or higher (73):
AKT1, STX1A, CPA4, CTF1, CYP2J2, HSD17B11, ERG28, CUL5, H3C11, AOAH, CIB2, ADAM10, SNCA, CD40, CYP2W1, DRD2, BLOC1S1, JUN, SORBS3, TRIM13, DUSP1, MARS1, CD55, FBXL6, APEH,
ASMT, CALM1, RBM15B, RRP8, ANP32A, C5, DNAH9, ART3, CROCC, WDR26, CENPN, ZNHIT3, HESX1, CASP10, ETF1, GRID2, MAIP1, ERLIN1, DYNC2LI1, ARHGAP35, ASRGL1, BAX, CBLL1, ADH5, COL8A2,
CRY2, PSMA7, ATXN10, DNAJC9, PCDH7, CSHL1, EPOR, ADCY2, ARID5A, AMACR, GREM2, CEP72, STXBP2, HEY1, SLC27A3, CCL25, CASP6, CDKN2D, ASB4, CDHR1, DCAF10, NOP14-AS1, DAP

Down-regulated or lower (27):
- FOLH1 (folate hydrolase 1)
- TSPAN6 (tetraspanin 6)
- ARL1 (ARF like GTPase 1)
- DNAJC1 (DnaJ heat shock protein family (Hsp40) member C1)
- ALOX5 (arachidonate 5-lipoxygenase)
- BHMT2 (betaine--homocysteine S-methyltransferase 2)
- BCL2 (BCL2 apoptosis regulator)
- PCMT1 (protein-L-isoaspartate (D-aspartate) O-methyltransferase)
- USP7 (ubiquitin specific peptidase 7)
- ATP6V1D (ATPase H+ transporting V1 subunit D)
- EED (embryonic ectoderm development)
- DKK3 (dickkopf Wnt signaling pathway inhibitor 3)
- CD320 (CD320 molecule)
- BCL6 (BCL6 transcription repressor)
- CMA1 (chymase 1)
- PTPRK (protein tyrosine phosphatase receptor type K)
- GPX7 (glutathione peroxidase 7)
- H2AC4 (H2A clustered histone 4)
- KRT19P2 (keratin 19 pseudogene 2)
- CADM4 (cell adhesion molecule 4)
- WEE1 (WEE1 G2 checkpoint kinase)
- KSR1 (kinase suppressor of ras 1)
- DSG2 (desmoglein 2)
- NENF (neudesin neurotrophic factor)
- CDC16 (cell division cycle 16)
- GUCY1A2 (guanylate cyclase 1 soluble subunit alpha 2)
- BIN1 (bridging integrator 1)

Set: CPC020 VCAP 24H-flecainide acetate-10.0
